Gene list: BA-90-AA10_0.01uM
Species: Homo sapiens
Database: Harmonizome dataset NIBR DRUG-seq U2OS MoA Box Gene Expression Profiles
Description: Dose=0.01uM, S-[(7R,10R,13S,17R)-10,13-dimethyl-3,5'-dioxospiro[2,6,7,8,9,11,12,14,15,16-decahydro-1H-cyclopenta[a]phenanthrene-17,2'-oxolane]-7-yl] ethanethioate (Novartis, 10477021)
Link: https://pubchem.ncbi.nlm.nih.gov/compound/10477021
Set type: drug perturbation
Association: gene-drug perturbation associations by differential expression of gene following drug perturbation
Measurement: gene expression by RNA-seq

Increased expression (23):
VAPA, PGP, COPZ1, TNNT1, CDC20, MORF4L2, PCBP2, GNAS, RHOG, SF3B6, PSMB5, ZNF740, MYL6, COXFA4L3, PRRX2, LAGE3, LSM7, RPL18, FBL, HSPA9, MAPK10, MRPL37, PPDPF

Decreased expression (15):
DNAJC19, USF2, AMZ2, ATP5MC2, SLC7A6OS, PPHLN1, ATP2C1, C8orf88, COX6A1, NAT10, GATC, NDE1, KLHDC10, HNRNPDL, POP5
